# CPC003 PC3 6H-fluvoxamine maleate-10.0

Organism: Homo sapiens
Source: Enrichr library LINCS L1000 Chem Pert
Set type: genes differentially expressed after treatment with a drug or compound
Resource: https://clue.io/

Up-regulated or higher (23):
ARHGAP33, BLOC1S1, IGF1R, CALY, ADAM28, DDX19A, ASMT, FMO2, CMPK1, DOCK9, PPP2R5D, CPNE3, P2RY13, DBP, DHRS12, HESX1, MOG, KLHL9, ALDH3B1, SOX11, ABCC8, PLXND1, ARID4B

Down-regulated or lower (29):
- ARHGAP28 (Rho GTPase activating protein 28)
- ASXL2 (ASXL transcriptional regulator 2)
- B4GALT7 (beta-1,4-galactosyltransferase 7)
- BAHCC1 (BAH domain and coiled-coil containing 1)
- BMP3 (bone morphogenetic protein 3)
- BNIP3 (BCL2 interacting protein 3)
- BRAP (BRCA1 associated protein)
- CAPZA2 (capping actin protein of muscle Z-line subunit alpha 2)
- CBLB (Cbl proto-oncogene B)
- DICER1 (dicer 1, ribonuclease III)
- DNASE1L1 (deoxyribonuclease 1 like 1)
- DPYD (dihydropyrimidine dehydrogenase)
- GAPDH (glyceraldehyde-3-phosphate dehydrogenase)
- GAS2 (growth arrest specific 2)
- GPX2 (glutathione peroxidase 2)
- ID4 (inhibitor of DNA binding 4)
- IL16 (interleukin 16)
- LOC644450
- NPR2 (natriuretic peptide receptor 2)
- NRF1 (nuclear respiratory factor 1)
- NRIP3 (nuclear receptor interacting protein 3)
- NUDT21 (nudix hydrolase 21)
- OGT (O-linked N-acetylglucosamine (GlcNAc) transferase)
- PRUNE1 (prune exopolyphosphatase 1)
- RBPMS (RNA binding protein, mRNA processing factor)
- SZRD1 (SUZ RNA binding domain containing 1)
- TUBB6 (tubulin beta 6 class V)
- VPS26C (VPS26 endosomal protein sorting factor C)
- ZKSCAN5 (zinc finger with KRAB and SCAN domains 5)
